scopolamine N-oxide-1415
Homo sapiens, Harmonizome dataset CMAP Signatures of Differentially Expressed Genes for Small Molecules

Set type: small molecule perturbation
Association: gene-small molecule associations by differential expression of gene following small molecule perturbation
Measurement: gene expression by microarray

Increased expression (100):
GIPC1, RBFA, AMN, PARM1, PZP, RETREG1, ARHGAP10, IFIT3, GTF3C2, TAF1, TSPAN32, AGRN, ZNF337, ZNF280A, TMEM120B, PILRA, STAT4, AP3D1, PCSK6, EGR4, GJB3, CLCN5, HP1BP3, FGL1, LRRC37A2,
TMEM74B, FGF4, BCL2L14, L3MBTL1, MICALL2, PEX14, NCR2, CEACAM4, POLD4, DUS2, C4BPA, SERPINA4, CEACAM5, DDR1, CDH6, MAPKBP1, GLI3, TPM3, LMNA, VGF, XYLT2, FGD1, GJB1, TMSB4Y, PSG11,
ZC4H2, TRABD, TCP11L1, BAX, FHL1, VAMP1, CLTA, HOXA4, MMP19, CD177, DMBT1, GFOD2, FOLR1, MYO1C, MISP, MAGED2, FLOT2, TLR5, LETM1, ARVCF, ALDH3A2, NDRG2, OGFOD2, APOBEC2, PTPRT,
PARD3, SVIL, RUNX1, ZNF787, GHRHR, PSD4, MET, CR1, MYO7A, LAD1, AFF2, MINK1, PTGDS, TRIM62, CLSPN, RAB11FIP3, NADK, N4BP3, VAMP2, NPY6RP, FRMD8, KDM6B, E2F1, TBXA2R, BICDL1

Decreased expression (99):
- ABHD3 (abhydrolase domain containing 3, phospholipase)
- ADORA3 (adenosine A3 receptor)
- AHR (aryl hydrocarbon receptor)
- AKT1 (AKT serine/threonine kinase 1)
- ANKRA2 (ankyrin repeat family A member 2)
- ANKRD11 (ankyrin repeat domain 11)
- ANKZF1 (ankyrin repeat and zinc finger peptidyl tRNA hydrolase 1)
- AP5S1 (adaptor related protein complex 5 subunit sigma 1)
- ARB2A (ARB2 cotranscriptional regulator A)
- BCL10 (BCL10 immune signaling adaptor)
- BPNT2 (3'(2'), 5'-bisphosphate nucleotidase 2)
- BRIX1 (biogenesis of ribosomes BRX1)
- CASD1 (CAS1 domain sialic acid O acetyltransferase 1)
- CDC37L1 (cell division cycle 37 like 1, HSP90 cochaperone)
- CHMP3 (charged multivesicular body protein 3)
- CISD1 (CDGSH iron sulfur domain 1)
- CWF19L1 (CWF19 like cell cycle control factor 1)
- DBF4 (DBF4-CDC7 kinase regulatory subunit)
- DDX46 (DEAD-box helicase 46)
- DEAF1 (DEAF1 transcription factor)
- DENND4A (DENN domain containing 4A)
- DHX8 (DEAH-box helicase 8)
- DNAAF2 (dynein axonemal assembly factor 2)
- DNAJB14 (DnaJ heat shock protein family (Hsp40) member B14)
- DOLPP1 (dolichyldiphosphatase 1)
- ENAH (ENAH actin regulator)
- ENTPD6 (ectonucleoside triphosphate diphosphohydrolase 6)
- ERCC2 (ERCC excision repair 2, TFIIH core complex helicase subunit)
- FBXW4 (F-box and WD repeat domain containing 4)
- GMPPB (GDP-mannose pyrophosphorylase B)
- GOLM1 (golgi membrane protein 1)
- GPATCH1 (G-patch domain containing 1)
- GPR63 (G protein-coupled receptor 63)
- GRM4 (glutamate metabotropic receptor 4)
- GRWD1 (glutamate rich WD repeat containing 1)
- GTF2F2 (general transcription factor IIF subunit 2)
- IGKV1D-13 (immunoglobulin kappa variable 1D-13)
- ISCU (iron-sulfur cluster assembly enzyme)
- KCNS1 (potassium voltage-gated channel modifier subfamily S member 1)
- KCTD3 (potassium channel tetramerization domain containing 3)
- KIFC1 (kinesin family member C1)
- LBR (lamin B receptor)
- LINC00339 (long independently transcribed non-coding RNA 339)
- LTN1 (listerin E3 ubiquitin protein ligase 1)
- MAGEF1 (MAGE family member F1)
- MAP1S (microtubule associated protein 1S)
- METTL18 (methyltransferase 18, RPL3 N3(tau)-histidine)
- MEX3C (mex-3 RNA binding family member C)
- MIS18BP1 (MIS18 binding protein 1)
- MOB3B (MOB kinase activator 3B)
- MPHOSPH8 (M-phase phosphoprotein 8)
- MTRF1 (mitochondrial translation release factor 1)
- MUL1 (mitochondrial E3 ubiquitin protein ligase 1)
- NFE2L2 (NFE2 like bZIP transcription factor 2)
- NRBF2 (nuclear receptor binding factor 2)
- NRGN (neurogranin)
- NSD1 (nuclear receptor binding SET domain protein 1)
- NUP93 (nucleoporin 93)
- NXPH3 (neurexophilin 3)
- OPHN1 (oligophrenin 1)
- PAK1IP1 (PAK1 interacting protein 1)
- PCBD1 (pterin-4 alpha-carbinolamine dehydratase 1)
- PID1 (phosphotyrosine interaction domain containing 1)
- PKD2 (polycystin 2, transient receptor potential cation channel)
- PNRC1 (proline rich nuclear receptor coactivator 1)
- PPIEL (peptidylprolyl isomerase E like (pseudogene))
- PRPF39 (pre-mRNA processing factor 39)
- PRRG1 (proline rich and Gla domain 1)
- PUS7L (pseudouridine synthase 7 like)
- RABL3 (RAB, member of RAS oncogene family like 3)
- RNASE6 (ribonuclease A family member 6)
- RPL34 (ribosomal protein L34)
- RPS6KB2 (ribosomal protein S6 kinase B2)
- SATB1 (SATB homeobox 1)
- SDHAF3 (succinate dehydrogenase complex assembly factor 3)
- SFXN1 (sideroflexin 1)
- SLC25A32 (solute carrier family 25 member 32)
- SLC9A1 (solute carrier family 9 member A1)
- SNHG3 (small nucleolar RNA host gene 3)
- STAR (steroidogenic acute regulatory protein)
- STAU2 (staufen double-stranded RNA binding protein 2)
- SUPT3H (SPT3 homolog, SAGA and STAGA complex component)
- THG1L (tRNA-histidine guanylyltransferase 1 like)
- TIMM17B (translocase of inner mitochondrial membrane 17B)
- TINF2 (TERF1 interacting nuclear factor 2)
- TLCD3A (TLC domain containing 3A)
- TM7SF3 (transmembrane 7 superfamily member 3)
- TM9SF2 (transmembrane 9 superfamily member 2)
- TMA16 (translation machinery associated 16 homolog)
- TMBIM4 (transmembrane BAX inhibitor motif containing 4)
- TNRC6B (trinucleotide repeat containing adaptor 6B)
- TOPORS (TOP1 binding arginine/serine rich protein, E3 ubiquitin ligase)
- UBXN2B (UBX domain protein 2B)
- VPS37B (VPS37B subunit of ESCRT-I)
- YEATS4 (YEATS domain containing 4)
- YTHDF3 (YTH N6-methyladenosine RNA binding protein F3)
- ZNF23 (zinc finger protein 23)
- ZNF536 (zinc finger protein 536)
- ZNF8 (zinc finger protein 8)
